Organism: Homo sapiens
Source: Enrichr library LINCS L1000 Chem Pert
Set type: genes differentially expressed after treatment with a drug or compound
Resource: https://clue.io/

Up-regulated or higher (43):
- ACAD8 (acyl-CoA dehydrogenase family member 8)
- AOX1 (aldehyde oxidase 1)
- APMAP (adipocyte plasma membrane associated protein)
- BIRC5 (baculoviral IAP repeat containing 5)
- CASQ1 (calsequestrin 1)
- CCND2 (cyclin D2)
- CDC14B (cell division cycle 14B)
- CEP97 (centrosomal protein 97)
- CLCNKB (chloride voltage-gated channel Kb)
- DUSP11 (dual specificity phosphatase 11)
- ENPP1 (ectonucleotide pyrophosphatase/phosphodiesterase 1)
- FERMT2 (FERM domain containing kindlin 2)
- GTPBP8 (GTP binding protein 8)
- H2BC8 (H2B clustered histone 8)
- HLA-DRA (major histocompatibility complex, class II, DR alpha)
- HTR5A (5-hydroxytryptamine receptor 5A)
- ID3 (inhibitor of DNA binding 3)
- IFI44L (interferon induced protein 44 like)
- IFT122 (intraflagellar transport 122)
- IMPG1 (interphotoreceptor matrix proteoglycan 1)
- ING1 (inhibitor of growth family member 1)
- INO80B (INO80 complex subunit B)
- ITGB1BP1 (integrin subunit beta 1 binding protein 1)
- KTN1 (kinectin 1)
- LCN2 (lipocalin 2)
- LHCGR (luteinizing hormone/choriogonadotropin receptor)
- NAV2 (neuron navigator 2)
- NPAS1 (neuronal PAS domain protein 1)
- NPDC1 (neural proliferation, differentiation and control 1)
- NPM1 (nucleophosmin 1)
- NTRK2 (neurotrophic receptor tyrosine kinase 2)
- PATJ (PATJ crumbs cell polarity complex component)
- RPAIN (RPA interacting protein)
- SULT1E1 (sulfotransferase family 1E member 1)
- SYNRG (synergin gamma)
- TBC1D1 (TBC1 domain family member 1)
- TBC1D9B (TBC1 domain family member 9B)
- TM4SF1 (transmembrane 4 L six family member 1)
- TMEM230 (transmembrane protein 230)
- WASHC3 (WASH complex subunit 3)
- YME1L1 (YME1 like 1 ATPase)
- ZNF821 (zinc finger protein 821)
- ZNF83 (zinc finger protein 83)

Down-regulated or lower (36):
ESRP1 IKBKB KDELR2 ARHGAP35 PEX5 ADGRB3 ASIC3 ZSCAN16 ADCY2 ZZEF1 IKBKE ZSCAN12 RETREG2 H4C4 DLEC1 ACRV1 NTRK2 CSNK2A1 GNA15 DNAAF2 CUX2 GTF2E2 ADAMTS7 CLDN7 EPB41L1
ERBB3 TNFRSF21 AQP1 VAT1 CASP10 DNAJB5 NOLC1 GREM2 POLE2 ZYX ARF1

Gene set: CPC001 HCC515 24H-esculin hydrate-10.0
